HSF1 (DataSet_01_112)
Homo sapiens, KnockTF

Method: differential expression after knockdown or knockout of a transcription factor or cofactor; direction is not given

Most changed genes, in the source's order (500):
USP14, IFNE, TMEM45A, IGFBP3, GLT8D2, IL7R, OLR1, MMP3, CCDC28A, PHACTR2, BLNK, IL13RA2, EVI2B, PDCD1LG2, TWSG1, CXCL6, GPNMB, EGR1, UBTD2, PDZK1IP1, ARHGAP42, HCG11, TSLP, KRCC1, PHACTR3,
ST13, CA2, SYT1, TMEM187, STRADB, CARM1, LCP1, MCL1, EEIG2, CDC42EP5, MMP1, RPA1, H2AC6, CCL5, BMPER, NCKAP5, LCN2, SLC67A1-AS, MMP10, PLAC8, RNF135, CCDC92, TENT4B, TMEM61, CRYL1,
DYRK4, METTL2B, CLCA2, S100A7, SLFN5, PHYH, C1orf210, PLAT, ORAI1, HSF1, IL1R2, MYADM, LRMDA, PNRC2, E2F8, CD163L1, H4C8, C5, ZNF204P, SLC67A1, RPIA, WIPI1, CORO2B, MIR646HG, TUBA1A,
TET1, ATL3, TMC4, TCEA3, EGLN3, MTMR4, AHNAK2, TMEM192, PSMD3, AGR2, CCK, CALCB, ACSS2, FBXW4, CHSY1, TMEM156, CPNE1, PI3, SPRR3, SF3B5, SDSL, ARG2, MANSC1, HSD17B3, GFPT1,
SNX3, SNX9, PSMD11, EDN1, THNSL1, GPR137B, GRHL1, ARL6IP1, NEK7, CDC42SE1, LOC646268, ALDH1L2, CFB, LOC440173, LAMB2, TBCK, KAT2B, ANXA10, SOD2, MICAL2, TAGLN3, PHKA1, EVI2A, SLC39A10, ZNF512B,
PITX2, LY96, SEC31A, DNAJC8, S100A9, KLF8, S100A12, S100A14, SPOPL, RNASE7, DYNLT2B, TP53TG1, CRISPLD1, SH2D2A, ORAI3, NAP1L5, MDK, CXCL10, TNC, CXCL3, HDAC3, CFAP20DC, ABCG1, MAP2, CTSO,
CSGALNACT2, SNRPA1, LMBR1L, H2BC5, GBP1, CTBS, EDNRA, SLC49A4, ACOX2, SPRR1B, MIF4GD, SINHCAF, KLRC3, TXNIP, CD83, IFIT1, SLC16A6, PLK2, TOX2, LIMA1, TMPRSS11E, TWIST1, DNAJB9, AASS, LINC02915,
SUN3, PPL, CXCL1, ZNF488, MANBA, AOX1, MOSPD2, JAZF1, KMT5A, CDCA3, DCP1B, PJA2, SAT2, PLA2G4A, AKAP12, S100A8, ATP6V1B2, CRCT1, HTRA1, SLC22A15, PCYOX1L, CRBN, C6orf141, BCDIN3D, ESCO1,
SLC2A6, TTLL1, TSPAN31, RLN2, LOC145474, RAP2C, HSPB1, ARRDC4, PLAG1, LOC730101, ST6GALNAC2, MIB1, TXNDC15, PHC1, MALAT1, ZNF622, CYB5D2, TBC1D5, SPRR2B, NET1, H2BC21, VNN1, GALNT12, PADI3, ORAI2,
GCNA, POLE2, ERP27, CYYR1, INSC, SLC29A3, CAVIN3, PWWP3B, IL20RB, MCCC1, EPS15, CTDSP1, SLC4A7, NFKBIZ, OLAH, PLLP, BID, VPS35, TMEM65, NGFR, SLC35C1, GRAMD1C, SFTA1P, EOMES, IL18R1,
SSPN, GJA1, LAMA1, MARVELD2, CDH13, DUSP5, POLDIP2, PSORS1C1, MX2, ADGRF4, CITED4, FERMT2, PTK6, GLRX, ERMAP, LRRC57, FAT4, TNF, LBH, BPHL, NTN4, DUSP6, MCM10, SGK1, C1S,
APOBEC3G, TACC3, LRRC8C-DT, DORIP1, CLTRN, IMPACT, CLDN12, TMEM158, MAGED1, ZNF655, SLC7A6, ZNF618, NUDT6, QSOX1, CDC45, FAM169A, TMEM71, ADCY7, KBTBD7, HOXA5, COX10, SCG5, EEA1, DPH3, RRM2,
LOC100132891, LINC02381, TMEM231, MYL6B, SEMA3A, SMIM29, HHAT, TGFB1I1, ALOX5AP, TRIP13, STEAP2, NUCB1, GJB6, NEU1, TIPARP, GLMP, TGM2, RHPN2, NASP, GULP1, SPRR1A, STEAP1, CCDC137, HINT2, EXTL2,
C7orf57, RAB36, LRRC8A, CLIP2, C5AR1, OPLAH, EIF3I, UPP1, FCGRT, LTBP1, LAMC2, PAQR8, IL33R, ACCS, EFR3A, SULF2, POLI, CDCA5, WRAP53, SHISA2, OSCP1, SPATA20, H3C1, NEK3, IFI6,
XDH, AIMP1, PEX11B, TNFAIP3, COL9A3, ZYG11B, CST6, CCNDBP1, BATF2, SF3A3, MEGF8, MINDY2, SPAG5, PCLO, TMEM45B, LYRM7, BNIP3, C3, ICAM1, GIMAP2, CCL20, GRB10, USP16, TTC28, NEURL1B,
NIPSNAP3A, MR1, MANBAL, HIP1, BLM, EN2, E2F1, GHDC, GNL3, CPNE3, NUP160, ANKRD29, HJURP, TMEM42, RGS2, KICS2, DHFR, FAP, PGLYRP2, VSNL1, FBXL14, OPN3, ISG20, SPC25, MIPEP,
AZIN1, PARN, FIRRM, CDCA8, FBXO17, HAUS7, FKBP14, TMEM41A, LOC389765, BTC, MYBL2, NIBAN1, IFFO1, BIRC3, DGCR11, SLC16A1, TRAIP, SMTN, H2BC12, ADAM12, FRAT2, DUSP14, ATG4A, PPTC7, SAV1,
CCND2, PKIB, CAPNS2, BEND6, IFT70B, SPOCK1, BORCS5, AQP3, RO60, GPCPD1, TSFM, GDF15, SENP1, MGC12916, PFAS, SKA3, TK2, MYLIP, TM7SF2, ACTMAP, CSF3, SLC22A3, EIF3H, DZIP3, TMEM128,
EXO1, PSRC1, SOX9, DDX6, CBR4, EAF1, CPOX, PLAAT4, ZNF623, HSD17B2, EHBP1, CDC42EP2, POP5, BOD1, SAR1B, TTC32, CCDC86, ARSJ, CTHRC1, RRP15, IL6R, ABTB3, OLFML2A, PTHLH, SMARCA1,
MMP9, PPIF, THBS1, IL18, PPCS, KIT, TIMP2, PHF14, UAP1L1, TIGD6, PNPT1, SAC3D1, LAMB1, DNMT3B, GNG5, MRTO4, NSUN7, APOBEC3B, ARHGAP11A, H1-2, KLK6, CENPO, KLHDC2, KRT8, KPNA3
